Set: MCF7 PHA-680632 100NM 24H
Species: Homo sapiens
Database: Enrichr library Sciplex Drug Perturbation Signatures 2025
Set type: genes differentially expressed after treatment with a drug or compound
Resource: https://jaspar.elixir.no/

Up-regulated or higher (498):
PROC, STX12, TCF12, PPP6C, CYRIB, PLK2, GFOD2, HSPB1, REEP3, PIK3C2B, INPP4B, CASK, PCMTD1, RPL36A, KDM5B, RFXANK, AGR2, PACS1, ROBO1, LPIN1, BOD1, NEDD4L, NOP16, POLH, SULT2B1,
SLMAP, SLC2A6, USP6NL, EMSY, TMEM263, RNF114, PTK2, DHCR7, TBC1D2, SHISA2, FIBP, MYOF, DOCK5, CERT1, GIPC1, RSBN1, GAN, MSL2, MARK3, HECTD1, ARFIP1, FXYD3, SUPT3H, HS6ST3, YY1,
BATF, GATA3, FGF13, MYO9A, EPC1, HYCC2, ABL2, NMD3, EML1, KRT8, CPNE3, COXFA4, DHRS2, PLEKHB2, DCTPP1, CCAR1, PSMA4, KIAA1958, ST3GAL1, HIPK2, PTGES2, CNOT1, POLDIP3, MMP16, PSMD1,
TMEM65, POLR2L, MDM2, H2BC5, SRSF4, RAB6A, MAST4, FBXO11, TRIP12, MAVS, RNF4, LPGAT1, SPTSSB, AP1G1, PSMD4, ZFHX3, SEPTIN9, TBC1D5, BCAS1, SLC12A2, NME1, OSGIN2, NPEPPS, FZR1, SEC14L1,
TIGAR, ABTB2, SIAH2, TAF3, CNOT4, SESN2, MB21D2, VPS13C, CHLSN, EIF3B, THSD4, MAP3K7, STOX2, SLC25A30, CD63, PCNP, MCC, CALCR, PLCB1, NPLOC4, HERC1, PSMA3, LLGL2, RBPJ, USP25,
KLC1, ATP2A3, HMGCS1, SPDEF, LTBP1, TAF4, PPM1D, FBL, YWHAG, TRAPPC1, MDN1, RALB, PDCD6IP, RFX5, RPS6KB1, EPS15, COX6C, BMPR2, TOB1, SSNA1, MECP2, SOS1, DARS1, JTB, MIDN,
PARD6B, GLCCI1, ARFGEF1, GLRA3, PALLD, UBE2D3, KIAA0319L, SUMO2, PPDPF, ST8SIA6, OSBP, CDK12, GDF15, NEDD9, CMBL, ADAMTS19, FRMD3, BROX, CAPN1, SLC25A42, XIAP, DLGAP4, STX17, PPP1R2, ATP11C,
RALGPS1, UTP18, BAZ1A, UBAP2, LSM12, TBC1D9, PPP4C, HECTD4, KDM6A, KRT80, PPP6R3, GPC6, CENPB, RPS15, ABHD17C, PIP5K1A, RAB22A, CFDP1, THOC7, INTS6, FGD4, RBM4, HSP90AA1, CRACD, NR4A1,
ANKRD13C, TSLIG1, BTN3A3, MEAF6, H2BC8, ZDHHC5, YWHAE, REV3L, RAB11FIP1, XRRA1, AP3M1, CCNYL1, HDGFL3, ACTR2, CCT4, GNA14, SPTBN2, ARID1A, WDR20, QSER1, ATXN1, DNAJB6, RRP15, MGP, SLC17A5,
TOM1L2, PSME4, RCC2, SHTN1, ELK4, PIK3CA, UBE2B, BZW2, BCAS3, SERINC5, PCNX1, ITFG1, PLCXD3, YTHDF3, NAA15, PRXL2A, STRN3, DNAI4, MFSD11, CRK, STK38, MPPED2, ARHGEF3, LIN52, DBNDD1,
SRGAP1, SIKE1, CUX1, ELF3, PAFAH1B2, RUSC2, PSEN1, STARD10, AFTPH, COPB2, FOXP1, SORT1, TESK2, ESR1, VASP, ARHGAP32, AKAP8L, ERMP1, FRMD5, PSMB1, CLTB, CUEDC1, KLHL28, USP32, KRT19,
CSAD, AAGAB, ACOT8, RAB10, PELP1, WDR1, PRKCE, ERC2, PATJ, CALM1, TOP2B, MLLT10, DDB2, FOXC1, TBC1D9B, RAMP3, TNRC6B, AKAP1, NRG3, LURAP1L, MBTD1, METAP2, ARID5B, ETF1, AK3,
SLC26A2, NDUFB2, KRT18, NUFIP2, PREX1, MAN1B1, TSC22D2, KRABD5, FBXO22, MYH14, MUSK, USP7, CERS4, GRB2, PKN1, MAP4K3, FOXA1, PRKD2, LITAF, GSK3B, MACROD1, MAPKAP1, FIGN, CCNL2, KLF7,
PTPN11, SEC16A, PCDH7, ACBD6, BAG3, GREB1L, AKT1, ATP5IF1, SMARCA4, IGFBP5, LPP, FAM91A1, NF1, IPO11, WDR45B, NPY1R, KCND3, NRDE2, CHFR, IGFBP4, SLC25A5, GSE1, PRMT3, SYTL2, TSC22D4,
CORO1B, DTNA, NAV1, LGALS3, DENND5A, ZYG11B, CDK13, HOOK2, WDFY3, RALGPS2, PRSS23, CCNI, MAN1A1, TSPAN15, PICALM, STX18, GSN, MALRD1, TJP1, IQANK1, CCSER1, IRF2BPL, CD151, VAV3, CSTPP1,
HDLBP, KPNA1, BAZ2B, SRPK2, PAPSS2, ITCH, EXOC6B, CAMKMT, ALCAM, ABHD12, RSRP1, TMSB10, TMED8, ACSS2, PDZD8, CTSD, ZFYVE1, ATOSA, EIF2AK3, ZCCHC17, BCAS4, CEACAM6, RGS6, SLC39A9, ADARB1,
SMC5, ARL15, STC2, RSU1, PTPN4, CMAS, AFF4, DCDC2, RNASE1, YWHAZ, LAGE3, TMEM87A, RNGTT, NAALADL2, IMMP2L, SLC7A6, CPA6, EPB41L1, IRF3, SCAMP2, TNFRSF12A, HSD17B10, FBP1, SENP6, ATP6V0D1,
ABAT, TIAM2, ZFAND3, FBXL17, KMT2E, EIF4G3, SLC9A1, DIAPH1, DCAF4, GTF2IRD1, FOSL1, SPOPL, NAMPT, GPRC5A, SNRPB, OTUD7B, EEF1A2, NHERF1, ARIH1, PCDHB16, CDPF1, RNF130, CAMK2G, CGN, ZNF609,
SMYD3, PTPRA, TMTC2, CST3, STAT3, PFN2, PEAK1, TRAFD1, TAOK1, DOCK6, GNA13, CPSF1, GIT2, KCMF1, MSI2, RPL38, TRAPPC10, ETFA, TTC7A, PSMF1, BMPR1B, ADGRL1, SYNJ2, USP15, STARD13,
TEAD1, DIAPH2, SLC2A1, WAC, MED13L, CERS2, PTPRE, WWP1, CLIC4, ZNF354A, EEIG1, SBDS, CDC14A, RDH11, ABCC5, MDGA2, RHOBTB3, RDX, TMEM64, ZNF236, KDM7A, BMPR1A, PGCKA1

Down-regulated or lower (498):
DENND1A, HLCS, NACC1, MASTL, PKIB, RALY, XPO1, PBX3, SYT1, RPS8, FBXO21, KAT6B, TAF15, APBB2, NOP58, RTF2, MAP3K20, DDX24, RMND1, MIA3, PSMA7, COL4A5, SGCG, UBE4B, CLTC,
TBL1X, RAN, ERBB4, TMPRSS4, RPL8, TMX1, ITGA2, TBL1XR1, BPTF, WDHD1, NCAPG2, ANO6, SND1, SRGAP2, RPL15, APEX1, TMPO, TUBA1B, PNISR, NVL, WASF2, SMIM14, RPL6, SIPA1L1, CSNK2A2,
GFPT1, ELP2, NUMA1, CDKAL1, SYDE2, CCDC47, CLSTN1, ANKIB1, MPHOSPH8, CREBBP, XRCC5, ABHD2, GPHN, FMN1, PITPNC1, HNRNPK, CCT3, SEPHS2, GMPS, SIL1, PABPC1, TTF2, CD24, NUP205, CLU,
HSPD1, CHURC1, LAPTM4B, ATRNL1, EMP2, SRBD1, SMC6, LCLAT1, MCM3AP, BRCC3, PMEPA1, EML4, AK1, NEBL, KIF4A, SPPL3, UBE2H, SYNE2, CEP192, AGAP1, PKP4, ANXA4, PTPRG, LCMT1, PARD3,
COBLL1, NCAM2, RPS6, SSR3, API5, PRKAB2, OS9, TCTN3, WIPI2, ZC3H18, CELSR1, ANKS1B, PRR11, KNTC1, MYO6, UBXN4, MYO5C, TOM1L1, RBM10, TRIM56, KDM3B, GAPDH, FANCC, DHDDS, EIF5,
RPL13A, CBX3, NPAS3, NPDC1, SFPQ, USP22, RANBP17, RPL29, CHD1, TMCC1, BDP1, XPOT, NRBP1, ELF2, CBX5, AURKA, PTPRS, ODR4, KLHL20, TRPS1, KNL1, ITPRID2, IFI27, IARS1, G3BP1,
CMIP, PSMD8, RPS27, TNPO2, AKAP11, CHD7, LGALS3BP, HEATR6, ACYP2, PHB2, PFKP, SYNJ2BP, BTBD7, ANAPC5, R3HDM2, MYO10, GOLGB1, RPS24, RRBP1, TSC22D1, RORA, SRPRA, FLNA, ADIPOR2, NUP153,
PRRC2B, ANK3, RPS14, LARGE1, MLEC, TFRC, TMOD3, CAMSAP2, ADNP, FAU, FRYL, PRLR, GATAD2B, TET2, ZNRF3, SHISA5, RPS18, MPP2, MSH2, SAMD1, SKA2, SIDT1, DENND4C, SLC1A5, SQLE,
LARS2, PSMD6, KDELR2, FNDC3B, MTHFD1, NTN1, CDV3, CANX, ASPM, TGFB2, P4HB, EIF4A1, LNPEP, AHNAK, NUCKS1, IFI6, UBE2E1, TPT1, KMT2D, SEC11A, USP9X, DNA2, RAB31, BTBD9, BAZ1B,
SLC38A1, TACC1, MAPK6, VCL, MED12, HIBADH, ATG10, EEIG2, GRID1, ZNF652, BICDL1, KIF2A, TNPO1, PTPN18, NAA35, ITGB4, SET, HNRNPA1, HDAC8, WIPF1, DYNC1H1, TMEM192, NELFCD, ISG15, ARPC2,
TRIM33, ESYT2, DSTYK, TANC2, STAG2, VTA1, ZMYND8, SREBF1, XPO5, KIF18B, POTEF, STX6, MGAT5, STX16, PTPRK, CTNND2, DIAPH3, TRPM7, SCAF11, ZNF721, WWOX, PPIG, NUP210, ATP6AP1, RPS2,
CERS6, CALR, EIF4G1, ILF3, DNM2, BSG, CDC27, SRRM2, PAWR, PPP2R5C, KPNA3, DAD1, HNRNPA2B1, RNF213, LOC112694756, POLK, OGA, VAV2, TULP4, BMP7, IQGAP1, ANP32B, PLCB4, GLG1, RPS10,
LRP1B, CDC25C, HS3ST3A1, VSIG10, DIDO1, MRPL48, ZFP36L2, KMT2A, PFKFB3, PHIP, EPCAM, MACROD2, FUBP3, SUPT16H, EPRS1, GALNT6, ZNF638, CNOT10, APPBP2, FAM120A, HLTF, KPNB1, NEO1, HNRNPC, TUBB,
MAGI3, NOTCH2, TMBIM6, PBRM1, GREB1, THOC2, BAZ2A, RANBP2, CENPF, DSCAM, TRIM24, NAP1L1, ACSL3, ANKRD36C, SLC2A13, DHX9, SULF2, NDUFS4, PPM1G, ADI1, PAN3, PPIB, DHTKD1, SHANK2, RPL23A,
HSP90B1, JMJD1C, DLG1, RPLP0, NDUFS1, AGO2, LMBR1, ZFP64, HMGB1, RALGAPA2, NUBPL, DOCK4, LDLRAD4, PPP1R13B, SACK1B, NSMCE2, VHL, FANCI, RAD51B, NKTR, PKN2, RAD51C, MKI67, SEMA3C, RBM39,
ZNRF1, KATNIP, PLXDC2, RPL37, KIAA1671, DOCK1, NT5C2, NFATC2IP, IFITM3, RRM2, RPS25, NECAB1, TMEM178B, WEE1, DAAM1, DSPP, JARID2, TUBB4B, CAPZB, PRKDC, STK24, TPD52L1, FDPS, TTC28, EXOC6,
SLC7A2, UTRN, PIGL, GNAQ, KIF13A, THADA, PPP1R21, PTGES3, KYNU, HP1BP3, TRAPPC9, DOP1B, QRICH1, MGMT, TOP2A, SLC6A4, SETD5, WWC3, BRCA1, IGF1R, DCAF7, LY6E, RPL7A, CENPP, RPS11,
CDC42BPB, NONO, PRPF6, MRFAP1, ERBB3, MED27, CARMIL1, ITGB1, NECTIN2, NCKAP5, BBX, HMGN1, PFKL, SMC4, ATAD2, ZRANB3, CDK19, KPNA6, ASS1, NR6A1, TCF7L2, AP1M2, GTF3C4, CRIM1, IVD,
EEF2, NUP214, SLC12A9, AOPEP, KAZN, RBM8A, NR2F2, POM121C, ADGRG6, RHPN2, UBE2D2, AP2M1, SLC39A6, BCAS2, CSE1L, EEF1A1, TBC1D16, GFRA1, HSDL2, MAPK9, ARHGAP11B, RPL21, RACK1, PTPRF, FUS,
ATRX, EEF1B2, GNAS, BRIP1, SOX4, SMURF2, LRMDA, REST, TFF1, MTMR14, KLHL23, SLC20A2, ARHGAP35, TUBD1, EPS15L1, PCLAF, CHD4, ANKRD11, RPL36AL, MAGED2, FNDC3A, DNMBP, DNAAF9
